# CPC002 HA1E 24H-bromocriptine mesylate-10.0

Organism: Homo sapiens
Source: Enrichr library LINCS L1000 Chem Pert
Set type: genes differentially expressed after treatment with a drug or compound
Resource: https://clue.io/

Up-regulated or higher (62):
ABCC8 ADH5 AGL AKR1C3 ARHGAP12 ASRGL1 ATP6V0C C2CD5 CAPG CBLL1 CCNB2 CDC42 CEP76 CLCNKB CPD CPSF4 CTNNAL1 CXCR5 CYP2E1 DYNC2LI1 DYNLT3 ENDOU EPS8 FASTKD5 FERMT2
FSD1 HNRNPH2 HS3ST3A1 HUNK HUS1 IFNAR1 IGHMBP2 IMPG1 ITGB1BP1 ITSN1 KAZN LMX1B MTCL1 MYO1F NEMP1 PGRMC1 PMP22 PPP1CC PRPF18 PSMB5 PTMA RANBP2 RNMT SLC27A3 TAFAZZIN
TANK TAPBPL TBC1D1 TGFB2 TGM4 THAP11 TJAP1 TM6SF1 UBR7 YME1L1 ZWILCH ZWINT

Down-regulated or lower (33):
ABCA5, AKR1C1, AP1S2, ARPP19, ATAD2, B4GALT7, BAMBI, C11orf71, CA12, CACNB1, CCDC33, CCDC59, CLCN7, CLPX, COQ8A, CSNK2A1, CSPG4, DHRS2, DKK3, DSG2, DYRK1B, ENPP4, GAP43, H4C4, HLA-DRA,
ILK, LOXL3, NAXD, NOTCH1, PRCP, RMC1, STAMBP, XBP1
